LJP007 HA1E 24H-AZ-628-10
Homo sapiens, Enrichr library LINCS L1000 Chem Pert

Set type: genes differentially expressed after treatment with a drug or compound
Resource: https://clue.io/

Up-regulated or higher (86):
ABHD4, ACTA1, ACTC1, AKAP12, ANKRD10, ANO10, ARPC1B, ASNS, ASRGL1, ASS1, ATP2B1, BAMBI, BHLHE41, CDH2, CKB, CLDN10, CLU, CNN1, CRYAB, CX3CL1, CYRIA, DEFB1, DEPTOR, DLK1, EGF,
ELF5, EMX2, FDFT1, FERMT2, FLNA, FOLR1, GADD45B, GATM, GDPD5, GPC1, GRAMD2B, GREB1, HSD17B11, HSPB1, HSPB8, ID4, ITM2C, KCNJ16, KDELR3, KIF2C, KLF6, KRT7, LIPG, LMCD1, LOC100505650,
MATN2, MFAP3L, MFAP5, MYL9, NCAM1, NCOA1, NEDD9, NFKBIA, OXTR, PAX8, PDLIM3, PEG3, PELI2, PHGDH, PIK3C2B, PIP5K1B, PIR, PKIG, PRKCZ, PSAT1, PTPRD, PXMP2, RCAN1, RIMS3, RTN3,
SCGB2A1, SEMA5A, SOX4, STAT1, TCIM, THBS2, TNNT1, TRIM2, TTN, TXNL4B, WIPF2

Down-regulated or lower (66):
- CXCL8 (C-X-C motif chemokine ligand 8)
- HES1 (hes family bHLH transcription factor 1)
- CCL20 (C-C motif chemokine ligand 20)
- AZGP1 (alpha-2-glycoprotein 1, zinc-binding)
- S100A9 (S100 calcium binding protein A9)
- IGF2BP3 (insulin like growth factor 2 mRNA binding protein 3)
- MOK (MOK protein kinase)
- PMM2 (phosphomannomutase 2)
- CD163 (CD163 molecule)
- JMJD6 (jumonji domain containing 6, arginine demethylase and lysine hydroxylase)
- HMOX1 (heme oxygenase 1)
- PRKCH (protein kinase C eta)
- BEX1 (brain expressed X-linked 1)
- S100A8 (S100 calcium binding protein A8)
- PTPRO (protein tyrosine phosphatase receptor type O)
- BZW2 (basic leucine zipper and W2 domains 2)
- HOXB7 (homeobox B7)
- PBX3 (PBX homeobox 3)
- SERPINB3 (serpin family B member 3)
- ARL4C (ARF like GTPase 4C)
- XIST (X inactive specific transcript)
- EPAS1 (endothelial PAS domain protein 1)
- VEGFA (vascular endothelial growth factor A)
- MTF2 (metal response element binding transcription factor 2)
- RGCC (regulator of cell cycle)
- SERPINB2 (serpin family B member 2)
- S100A7 (S100 calcium binding protein A7)
- NT5E (5'-nucleotidase ecto)
- CRYBG1 (crystallin beta-gamma domain containing 1)
- FOXD1 (forkhead box D1)
- CA12 (carbonic anhydrase 12)
- DNAJA1 (DnaJ heat shock protein family (Hsp40) member A1)
- HACD3 (3-hydroxyacyl-CoA dehydratase 3)
- HBEGF (heparin binding EGF like growth factor)
- NOP16 (NOP16 nucleolar protein)
- HOXB2 (homeobox B2)
- FLRT2 (fibronectin leucine rich transmembrane protein 2)
- CDKN2A (cyclin dependent kinase inhibitor 2A)
- PCSK1 (proprotein convertase subtilisin/kexin type 1)
- FOSL1 (FOS like 1, AP-1 transcription factor subunit)
- SERPINF1 (serpin family F member 1)
- KRT5 (keratin 5)
- ANGPT1 (angiopoietin 1)
- PGF (placental growth factor)
- KRT14 (keratin 14)
- PNP (purine nucleoside phosphorylase)
- ECM1 (extracellular matrix protein 1)
- TBX3 (T-box transcription factor 3)
- HOXB6 (homeobox B6)
- COXFA4L2 (cytochrome c oxidase hypoxia associated subunit FA4L2)
- SLC16A3 (solute carrier family 16 member 3)
- TWIST1 (twist family bHLH transcription factor 1)
- HK2 (hexokinase 2)
- EIF1AX (eukaryotic translation initiation factor 1A X-linked)
- TGFBI (transforming growth factor beta induced)
- ALDH1A3 (aldehyde dehydrogenase 1 family member A3)
- MMP9 (matrix metallopeptidase 9)
- CST6 (cystatin E/M)
- CD74 (CD74 molecule)
- CD52 (CD52 molecule)
- PHLDA1 (pleckstrin homology like domain family A member 1)
- NR4A2 (nuclear receptor subfamily 4 group A member 2)
- NETO2 (neuropilin and tolloid like 2)
- TSPAN13 (tetraspanin 13)
- NRN1 (neuritin 1)
- HMGA2 (high mobility group AT-hook 2)
